Organism: Homo sapiens
Source: Enrichr library LINCS L1000 Chem Pert
Set type: genes differentially expressed after treatment with a drug or compound
Resource: https://clue.io/

Up-regulated or higher (22):
- AAGAB (alpha and gamma adaptin binding protein)
- ERGIC3 (ERGIC and golgi 3)
- BNC2 (basonuclin zinc finger protein 2)
- SH3BP5 (SH3 domain binding protein 5)
- EDEM3 (ER degradation enhancing alpha-mannosidase like protein 3)
- PPP2R5D (protein phosphatase 2 regulatory subunit B'delta)
- CDK10 (cyclin dependent kinase 10)
- PRPF18 (pre-mRNA processing factor 18)
- PROS1 (protein S)
- APOE (apolipoprotein E)
- CEP57 (centrosomal protein 57)
- SYNGR3 (synaptogyrin 3)
- ACTL7A (actin like 7A)
- ATP6V0E1 (ATPase H+ transporting V0 subunit e1)
- DUSP22 (dual specificity phosphatase 22)
- ETV2 (ETS variant transcription factor 2)
- PRY (PTPN13 like Y-linked)
- CCR3 (C-C motif chemokine receptor 3)
- ECEL1 (endothelin converting enzyme like 1)
- PKP3 (plakophilin 3)
- ALDOB (aldolase, fructose-bisphosphate B)
- F3 (coagulation factor III, tissue factor)

Down-regulated or lower (23):
- ACTB (actin beta)
- ADCY1 (adenylate cyclase 1)
- ARIH2 (ariadne RBR E3 ubiquitin protein ligase 2)
- ASB1 (ankyrin repeat and SOCS box containing 1)
- CD86 (CD86 molecule)
- CDK16 (cyclin dependent kinase 16)
- CES3 (carboxylesterase 3)
- CNIH1 (cornichon family member 1)
- CXCL2 (C-X-C motif chemokine ligand 2)
- DAXX (death domain associated protein)
- DUSP3 (dual specificity phosphatase 3)
- ELF5 (E74 like ETS transcription factor 5)
- FGFR2 (fibroblast growth factor receptor 2)
- GFI1B (growth factor independent 1B transcriptional repressor)
- GNPDA1 (glucosamine-6-phosphate deaminase 1)
- HROB (homologous recombination factor with OB-fold)
- JMJD6 (jumonji domain containing 6, arginine demethylase and lysine hydroxylase)
- LSR (lipolysis stimulated lipoprotein receptor)
- MYL9 (myosin light chain 9)
- PSME2 (proteasome activator subunit 2)
- STAT5B (signal transducer and activator of transcription 5B)
- TGFBR2 (transforming growth factor beta receptor 2)
- TIMM17B (translocase of inner mitochondrial membrane 17B)

Gene list: CPC020 MCF7 24H-ethacrynic acid-10.0
